Organism: Homo sapiens
Source: Harmonizome dataset CM4AI KOLF21J CRISPRi Gene Perturbation Atlas
Set type: gene perturbation
Association: gene-gene perturbation associations by differential expression of gene A following perturbation of gene B
Measurement: gene expression by RNA-seq

Increased expression (239):
IL4I1, ADTRP, APLN, CXorf65, FRMD1, CORT, MFAP4, TRPV3, BHLHE40, ARPP21, KCNIP3, HGD, RAX, NDST4, ENPP4, CD6, ZNF740, TXLNB, AKAP14, KLRK1, PTX3, PRMT1, PRELP, CRB1, AURKAIP1,
MAGED4, NPIPA8, CLCF1, ANK3, LEP, ANKRD30A, SESN3, GPRASP1, VPREB3, MS4A12, NRGN, LPA, KANSL2, CYP4A22, SPAG6, CRYGN, B3GNT3, B3GNT5, GALR3, THSD1, CYP27B1, TCEAL3, ITIH2, PRR29, GPAT2,
PAIP1, CCKAR, LOC124900192, ACER1, STMN4, FIMP1, SLC2A2, TMPRSS7, ACSL5, FOXC2, WNT16, FCMR, MYL10, CXCL13, VN1R1, GPR31, LY6S, PNMA6F, LRRC8C-DT, ZNF593OS, DIPK2B, SELENOS, ATP5F1A, ARX, GBP7,
GBP1, GPR37L1, ABCA9, GATA3, SLC45A2, HAPLN2, CD48, GCAT, KLHL33, DDX43, FAM153A, PRB1, ARHGDIB, XPNPEP2, RUNX3, C1QL2, SLC12A1, WNT9B, C21orf91, ZAR1L, TAS1R1, BLNK, VCX3A, C7, NR0B1,
CLDN23, SPDYC, FAM90A26, KCNK3, CPA2, MRAP, EMP1, SHISA8, MUC16, CTC1, OR2F1, IL11, TEKT5, TIPE2, SPINK9, TDRD10, SHOX2, LCT, CLDN34, LYG2, S100A14, TSLP, HHLA2, GLOD5, RNASE11,
CALHM3, KLK7, KLK2, SAMD5, IGIP, TSPAN19, FAIM2, DAOA, GPR150, ADCY4, RAB33B, GOLGA8R, LRRC24, LRRC26, OR13G1, GPC1, ITGB3, BCL2A1, ANKRD53, INTS12, SPHKAP, PLAC8, PENK, RGS8, RGS2,
PPP6C, PHOX2A, TMEM132D, HSPB9, OR14A16, ST18, SCGB1A1, ALOX5AP, APOL1, TMPRSS13, LY6G5C, FZD1, DBX2, ASAH2, KCNH3, KCNH4, ITLN1, FCN3, VTCN1, LRRC43, CLCA1, MORC1, PMP2, KCNC2, OR52I2,
UAP1L1, CIDEA, AOC3, SLX1A, CYP3A43, C5AR2, SNTN, TNNC1, ZNF106, ANKRD36, NXPH3, ZNF544, TAF8, SERPINE2, FBXO8, HRH3, SP1, POMT1, APOBEC3G, CYB5A, PCCB, ESYT2, RILPL2, ARHGAP19, BUB1,
TOMM22, PORCN, MAPK6, ABAT, H1-5, NDUFAF4, SLC22A23, PRPS1, KBTBD3, FBXL7, ABHD13, COPB1, PDCD2, HNRNPU, TMEM14C, SRI, KSR2, RBM23, CEP95, ARHGAP17, ARHGAP42, RNF113A, FRG1, RPSA, CHMP1A,
SH3GLB1, GMNN, CDK16, GLMP, CBR3, INTS6L, ACOT13, LCTL, NBDY, CLDN4, MYCN, PPP4C, LOXL3, WWP1

Decreased expression (111):
ID3 SGMS2 RTL4 MMP11 ATP12A RTCB PTPRR AKAP7 HPD IL20RB RASL11B FAM194C JHY SLITRK4 PAM16 WDR20 TPD52L2 CLDN18 PRRC2B ZNF446 LRRC4C GADL1 PTGFR MYCT1 RPL3L
CD164L2 TLDC2 MOGAT3 PHYHIPL FAM110D VSTM2A MYBPC1 WHRN MYL11 AVPR1A GPX2 CSAG3 SLC17A8 CNGA4 CYP3A4 GJA3 GOLGA1 LURAP1L MAP3K7CL FAM24B PON1 IQCN ACRBP TRHR MFNG
MEIS1 LIME1 SUPT7L FAM209A CD248 TREH TMEM132E GLRB C11orf91 CHST5 DHRS2 UPK1A OGFOD2 ABI3 ZNF888 KEL CKMT2 C19orf44 RFXANK SYT13 NOTO SEMA4F PLCL1 KANK4 SAMD14
BIK ACP3 LASP1 GFRA1 GNG3 CCDC15 GALNT14 GUCD1 NAGA MED31 CCNI CCDC71L EFCAB11 LAMTOR1 ASNSD1 SCO2 TYMP SAFB MID1 CABLES1 KIF6 SLC5A10 GALNT1 ZFAND4 FRAT1
ZNF681 TP53 LRRC37A2 FAM186B ELN GSG1 ZNF615 BPGM TM2D3 TNFAIP8 GRM4

Gene list: CHMP2B
charged multivesicular body protein 2B. This gene encodes a component of the heteromeric ESCRT-III complex (Endosomal Sorting Complex Required for Transport III) that functions in the recycling or degradation of cell surface receptors. ESCRT-III functions in the concentration and invagination of ubiquitinated endosomal cargos into intralumenal vesicles. The protein encoded by this gene is found as a monomer in the cytosol or as an oligomer in ESCRT-III complexes on endosomal membranes. It is expressed in neurons of all major regions of the brain. Mutations in this gene result in one form of familial frontotemporal lobar degeneration. [provided by RefSeq, Jul 2008] (NCBI Entrez Gene Database, 25978)
